Insulin drd antagonist upregulated gene, PMC6093908 (Table2)
Homo sapiens, Enrichr library Table Mining of CRISPR Studies

Study: PMC6093908
Set type: hits from tables of published CRISPR screens

Genes (9):
- GCK (glucokinase)
- IGF1R (insulin like growth factor 1 receptor)
- IGFBP1 (insulin like growth factor binding protein 1)
- IRS2 (insulin receptor substrate 2)
- IRS4 (insulin receptor substrate 4)
- PCK2 (phosphoenolpyruvate carboxykinase 2, mitochondrial)
- PRKCG (protein kinase C gamma)
- PRL (prolactin)
- RETN (resistin)
